Organism: Homo sapiens
Source: Enrichr library LINCS L1000 Chem Pert
Set type: genes differentially expressed after treatment with a drug or compound
Resource: https://clue.io/

Up-regulated or higher (86):
ABCA4, ABR, ACTG1, ACTN2, ADH5, AGO2, AKR1B1, AKR1C3, ANP32A, AP2S1, APOE, ARHGAP33, ARHGAP35, ARIH1, ASRGL1, ATAD2, ATP1A1, BCKDK, BCL10, BMP10, C2CD5, C5, CAPN10, CASKIN2, CAV2,
CBLL1, CCL25, CCR1, CDH3, CEP72, CEP76, CLDN7, CNTN1, COL1A1, CORT, COTL1, CTBP2, CYP51A1, DDX28, DICER1, DMWD, DNAH17, DNAJC4, EDA, EMC7, EN1, EPN2, EPOR, ERG, FERRY3,
FNDC4, FOXRED2, GRM4, H2BC8, HSD17B11, HSPH1, IGHM, ITGA4, ITGB1BP1, JUN, LGR5, LIMCH1, LRPAP1, MAIP1, MAP4K5, MNAT1, NEUROG3, NOS3, NOSIP, NOTCH1, PAX4, PHKB, POLD4, PRB1, PTK2B,
RPA2, SLC14A2, SMC1A, TALDO1, TANC2, TBC1D31, TNFRSF11B, UBE2C, ZNF132, ZSWIM1, ZWINT

Down-regulated or lower (25):
- CELA2B (chymotrypsin like elastase 2B)
- OXCT1 (3-oxoacid CoA-transferase 1)
- NUS1P3 (NUS1 pseudogene 3)
- ALDH7A1 (aldehyde dehydrogenase 7 family member A1)
- NGRN (neugrin, neurite outgrowth associated)
- DAXX (death domain associated protein)
- P4HA2 (prolyl 4-hydroxylase subunit alpha 2)
- CACNA1I (calcium voltage-gated channel subunit alpha1 I)
- APIP (APAF1 interacting protein)
- ACSBG1 (acyl-CoA synthetase bubblegum family member 1)
- C2CD2 (C2 calcium dependent domain containing 2)
- TP53BP1 (tumor protein p53 binding protein 1)
- STAT5B (signal transducer and activator of transcription 5B)
- ODR4 (odr-4 GPCR localization factor homolog)
- RECK (reversion inducing cysteine rich protein with kazal motifs)
- COPZ1 (coat protein complex I subunit zeta 1)
- ATP6V0E1 (ATPase H+ transporting V0 subunit e1)
- GABRR2 (gamma-aminobutyric acid type A receptor subunit rho2)
- ACAA2 (acetyl-CoA acyltransferase 2)
- CDC16 (cell division cycle 16)
- DENR (density regulated re-initiation and release factor)
- BTF3 (basic transcription factor 3)
- CCL22 (C-C motif chemokine ligand 22)
- CAPNS1 (calpain small subunit 1)
- TUBB6 (tubulin beta 6 class V)

Gene set: CPC006 PC3 6H-BRD-K10705233-40.0
